Organism: Homo sapiens
Source: Enrichr library LINCS L1000 Chem Pert
Set type: genes differentially expressed after treatment with a drug or compound
Resource: https://clue.io/

Up-regulated or higher (127):
- BEX1 (brain expressed X-linked 1)
- SGK1 (serum/glucocorticoid regulated kinase 1)
- TOX (thymocyte selection associated high mobility group box)
- WDTC1 (WD and tetratricopeptide repeats 1)
- MT1H (metallothionein 1H)
- FOXN3 (forkhead box N3)
- CAPG (capping actin protein, gelsolin like)
- WFDC2 (WAP four-disulfide core domain 2)
- PIK3IP1 (phosphoinositide-3-kinase interacting protein 1)
- L1CAM (L1 cell adhesion molecule)
- SECISBP2L (SECIS binding protein 2 like)
- CAMK2N1 (calcium/calmodulin dependent protein kinase II inhibitor 1)
- MTSS1 (MTSS I-BAR domain containing 1)
- FZD2 (frizzled class receptor 2)
- MT1G (metallothionein 1G)
- WDR45 (WD repeat domain 45)
- MT1F (metallothionein 1F)
- TIMP1 (TIMP metallopeptidase inhibitor 1)
- AAMDC (adipogenesis associated Mth938 domain containing)
- ERBB4 (erb-b2 receptor tyrosine kinase 4)
- CALCOCO1 (calcium binding and coiled-coil domain 1)
- SULT1A1 (sulfotransferase family 1A member 1)
- CST3 (cystatin C)
- CCPG1 (cell cycle progression 1)
- FOXO4 (forkhead box O4)
- CLPX (caseinolytic mitochondrial matrix peptidase chaperone subunit X)
- ORAI3 (ORAI calcium release-activated calcium modulator 3)
- SULT1C2 (sulfotransferase family 1C member 2)
- GLRX (glutaredoxin)
- TRIM2 (tripartite motif containing 2)
- SYNE2 (spectrin repeat containing nuclear envelope protein 2)
- SPOCK1 (SPARC (osteonectin), cwcv and kazal like domains proteoglycan 1)
- KRT20 (keratin 20)
- GNAI1 (G protein subunit alpha i1)
- SLC38A1 (solute carrier family 38 member 1)
- TRIM22 (tripartite motif containing 22)
- TCEAL9 (transcription elongation factor A like 9)
- LXN (latexin)
- WLS (Wnt ligand secretion mediator)
- ERBB2 (erb-b2 receptor tyrosine kinase 2)
- MEIS1 (Meis homeobox 1)
- ABCG1 (ATP binding cassette subfamily G member 1)
- LCN2 (lipocalin 2)
- IFITM1 (interferon induced transmembrane protein 1)
- PHYH (phytanoyl-CoA 2-hydroxylase)
- PLPP2 (phospholipid phosphatase 2)
- LOX (lysyl oxidase)
- YPEL5 (yippee like 5)
- RAP1GAP (RAP1 GTPase activating protein)
- MVP (major vault protein)
- ADCY1 (adenylate cyclase 1)
- MN1 (MN1 proto-oncogene, transcriptional regulator)
- GPATCH8 (G-patch domain containing 8)
- LITAF (lipopolysaccharide induced TNF factor)
- GOLGA8B (golgin A8 family member B)
- OPTN (optineurin)
- GOLPH3L (golgi phosphoprotein 3 like)
- RETREG1 (reticulophagy regulator 1)
- TMPRSS2 (transmembrane serine protease 2)
- GRN (granulin precursor)
- NIPSNAP1 (nipsnap homolog 1)
- HLA-B (major histocompatibility complex, class I, B)
- BEX4 (brain expressed X-linked 4)
- ZNF91 (zinc finger protein 91)
- ARMCX1 (armadillo repeat containing X-linked 1)
- TPP1 (tripeptidyl peptidase 1)
- DAB2 (DAB adaptor protein 2)
- GNG11 (G protein subunit gamma 11)
- C1RL (complement C1r subcomponent like)
- ARHGAP29 (Rho GTPase activating protein 29)
- DEFB1 (defensin beta 1)
- FZD6 (frizzled class receptor 6)
- SOX4 (SRY-box transcription factor 4)
- YTHDF1 (YTH N6-methyladenosine RNA binding protein F1)
- CD24 (CD24 molecule)
- ATP9A (ATPase phospholipid transporting 9A)
- ADGRF5 (adhesion G protein-coupled receptor F5)
- HLA-E (major histocompatibility complex, class I, E)
- DUSP10 (dual specificity phosphatase 10)
- CD55 (CD55 molecule (Cromer blood group))
- KRT7 (keratin 7)
- ANKRD36B (ankyrin repeat domain 36B)
- TXNIP (thioredoxin interacting protein)
- RPS27L (ribosomal protein S27 like)
- DDX17 (DEAD-box helicase 17)
- PLCB4 (phospholipase C beta 4)
- IFI44 (interferon induced protein 44)
- IDS (iduronate 2-sulfatase)
- ADAMTS5 (ADAM metallopeptidase with thrombospondin type 1 motif 5)
- CTSA (cathepsin A)
- SPATA20 (spermatogenesis associated 20)
- PCMTD2 (protein-L-isoaspartate (D-aspartate) O-methyltransferase domain containing 2)
- ERBB3 (erb-b2 receptor tyrosine kinase 3)
- MT1X (metallothionein 1X)
- BASP1 (brain abundant membrane attached signal protein 1)
- EDN1 (endothelin 1)
- VPS13C (vacuolar protein sorting 13 homolog C)
- MT1E (metallothionein 1E)
- NUPR1 (nuclear protein 1, transcriptional regulator)
- IRS2 (insulin receptor substrate 2)
- CDKN1C (cyclin dependent kinase inhibitor 1C)
- GRAMD2B (GRAM domain containing 2B)
- SEMA3C (semaphorin 3C)
- HDAC6 (histone deacetylase 6)
- MXI1 (MAX interactor 1, dimerization protein)
- FBLN1 (fibulin 1)
- PTCH1 (patched 1)
- KLHL24 (kelch like family member 24)
- CCNG2 (cyclin G2)
- NNT (nicotinamide nucleotide transhydrogenase)
- KRT18 (keratin 18)
- TCN1 (transcobalamin 1)
- UCP2 (uncoupling protein 2)
- CCN2 (cellular communication network factor 2)
- PAX8 (paired box 8)
- ERAP1 (endoplasmic reticulum aminopeptidase 1)
- AMIGO2 (adhesion molecule with Ig like domain 2)
- MINDY1 (MINDY lysine 48 deubiquitinase 1)
- SLC34A2 (solute carrier family 34 member 2)
- VNN1 (vanin 1)
- PPP1R3C (protein phosphatase 1 regulatory subunit 3C)
- MAN1C1 (mannosidase alpha class 1C member 1)
- TNFSF10 (TNF superfamily member 10)
- EGFL6 (EGF like domain multiple 6)
- MT1HL1 (metallothionein 1H like 1)
- TSPAN1 (tetraspanin 1)
- GOLGA8A (golgin A8 family member A)

Down-regulated or lower (104):
AGPAT5, AKR1B10, ATP1B1, AURKA, AUTS2, BIRC5, BOP1, CA2, CAV1, CCNA2, CCNF, CCT5, CDC20, CDC25A, CDC6, CDK1, CDKN3, CEACAM1, CENPU, CHEK2, CKS1B, CKS2, COL1A2, CRABP1, CSE1L,
CTNNAL1, DBF4, DDX3Y, DKK1, DTL, EIF1AY, EIF5, EREG, EZH2, FABP5, FEN1, FGFBP1, FOSL1, GINS2, GRWD1, HBD, HMGB2, HOPX, HPRT1, HSPD1, HSPH1, IGL, IL13RA2, JPT1, KPNA2,
LBR, LTF, MAD2L1, MALL, MCM2, MCM4, MCM5, MCM6, MELK, NEK2, NME1, NOLC1, NPM3, NUTF2, ODC1, PAICS, PBK, PCNA, PKP1, PLK1, PNP, POLE2, PON3, PPIF, PRC1,
PRKCB, PRMT1, RAD23B, RFC2, RFC3, RPS4Y1, RRM1, RRM2, S100A9, SCGB2A2, SMC4, SPRR1A, SRM, SRSF6, STEAP1, SUV39H1, TACC3, TCTN1, TFRC, TRIP13, TUBB2A, TYMS, UBE2C, UBE2S, UPP1,
USP13, VRK1, YKT6, ZWINT

Gene set: LJP007 HT29 24H-NVP-TAE226-3.33
